Set: CPC019 A549 24H-BRD-K35424586-10.0
Species: Homo sapiens
Database: Enrichr library LINCS L1000 Chem Pert
Set type: genes differentially expressed after treatment with a drug or compound
Resource: https://clue.io/

Up-regulated or higher (76):
MCOLN1, FBXO24, TCP10L3, NPY, ALOX5AP, TRIM2, ETV2, NOS3, APOE, ESYT1, IGHM, XK, IRS1, AGRN, ITGA4, COPS8, ITCH, ETAA1, COPS7B, ATP6V0E1, TCF20, BMP3, DEFB1, CD163, GUCY1B1,
NEU2, BIN3, ZC3H7B, NEUROG3, OGFRL1, NRXN2, ADAR, CAPRIN1, ATXN2L, TAOK2, APLP1, DPT, SIRT3, ARHGAP19, ATP6V0A1, COL4A3, IDH3A, NPM1, TBC1D9B, CCNA2, P2RY2, CCND2, CCNA1, ARHGAP22, KCNQ2,
CPNE6, RENBP, NOX1, IL2RB, ARHGAP11A, DCAF15, CDKL3, HES1, BCKDHB, JAG2, CHRNA2, CEP85, MEST, PPP6R1, BIN3-IT1, ENDOU, AHCYL2, GABBR1, DHRS12, HOXB8, BAX, NRF1, FGFR4, RELB, ZKSCAN4,
NRG1

Down-regulated or lower (59):
AASDHPPT ADGRE3 ADK ADM AIMP2 AKR1C1 ALDOA AOX1 APOC4 AQP8 ARIH2 ASGR1 B3GALT1 BAMBI CASKIN2 CASP10 CASP3 CDKN1A CLEC1B CLN3 CRB1 CRYZ CTTN CUL9 DDT
DSCC1 EED EHD1 ELF5 F2R FKBP4 GFI1B GGCX GMIP GNPDA1 GPAA1 HEATR1 HFE HILPDA HLA-DMA IFNA2 JMJD6 KCND3 LPGAT1 LRP10 MRPL19 NPC1 PCM1 PLEKHH3 RFX5
SH3BP5 SHB STAT5B TMEM267 TOP2A TSPAN4 TUBB6 UBE2L6 USP14
